# SLC12A4

Organism: Homo sapiens
Source: CM4AI KOLF21J CRISPRi Gene Perturbation Atlas, Harmonizome

Up-regulated genes (248):
ABCB11, ABCC9, ACOD1, ACOT12, ADGRA1, AGBL5, AGT, AGXT2, ALOX15B, ALX4, AMH, ANKRD33B, ANKRD63, AQP4, ARHGAP30, ARL9, ASAH2, ASB15, ASCL2, ASCL5, ASMT, ATP11A, ATP23, AUP1, BARX2,
BCL2A1, BIN2, BMP5, BORA, BRDT, C4orf50, C9orf152, CABP4, CCAR2, CCDC190, CCK, CCL25, CCSAP, CD14, CD22, CD34, CD70, CDH15, CDH22, CEP83, CFAP77, CHIT1, CHRD, CNTFR, CORO6,
CPLX1, CROT, CRYBB3, CTAGE1, CTSZ, CYP26B1, CYP2B6, DPPA3, DRD1, DRICH1, DUSP9, EBF2, ECM1, EEF1B2, EFHB, ELOVL3, EPPIN, ERAP2, FABP7, FAM107A, FCRL1, FGL2, FGR, FOLR1, FOXC2,
FYB2, GABRA2, GALNT9, GARIN1B, GBP6, GBX1, GCNT3, GDPD5, GJA5, GLT6D1, GLT8D2, GMNC, GNAT3, GNB4, GNG12, GOLGA8B, GPR22, GREB1L, GSC, GSG1L2, GYPE, H1-6, HAUS1, HDHD5, HIGD1C,
HKDC1, HLA-E, HMGN5, HPR, HPS1, IBSP, ID3, IFT70A, IGFBP7, IGSF10, IHO1, IL12RB1, IL1A, IL4, INHBE, ITGA11, ITPRID1, JSRP1, KCNAB1, KCNE2, KCNJ11, KCNK9, KCNT1, KL, KLF2,
KLK4, KLK7, LCN12, LDHC, LGSN, LHX1, LILRB4, LMNTD2, LOC124903233, LPA, LPAR5, LPO, LRRC36, LRRC38, LSMEM1, LTBP2, MAP3K13, MAPK8IP2, MARCHF4, MMAA, MMS19, MRPL11, MUC1, MYLIP, NLRC5,
NLRP11, NLRP9, OIT3, OLIG2, OR56B1, OTP, OVOL1, PARP15, PAX2, PAX6, PCDHA13, PCDHA3, PCDHAC1, PCDHAC2, PCDHGA11, PDC, PDE8A, PGRMC2, PIK3CA, PLET1, PML, PNMA5, POF1B, POU2AF1, POU2F3,
PRR18, PRR29, PRSS16, PTPRB, RASL10A, REP15, RGS10, RHOXF2, RIN1, RP1, RPL22L1, RTL9, SAMD5, SAXO5, SAXO6, SCNN1A, SEPTIN12, SERPINB4, SGCG, SH3PXD2B, SLC11A1, SLC34A2, SLC45A2, SLC46A2, SLC5A8,
SLCO2A1, SMIM41, SNAI2, SP7, SPDYE6, SPINK8, SRPX2, ST13, STARD6, STEAP4, SYCP2, SYT5, TACR2, TAS1R1, TCHP, TECRL, TERB1, TEX101, TEX29, TGFBR2, TLR7, TMEM176B, TMEM272, TMEM45B, TMPRSS11F,
TNFAIP6, TNS4, TREML1, TRMT9B, TRPV5, TSLIG3B, TSLP, TSPAN6, TTLL13, TTLL9, TUT4, TYR, UBC, UFSP1, ULK2, VSIR, VTCN1, WARS1, ZGLP1, ZNF121, ZNF441, ZNF831, ZNF841
